# Canagliflozin (hemihydrate)_AN3 CA

Organism: Homo sapiens
Source: Harmonizome dataset Tahoe Therapeutics Tahoe 100M Perturbation Atlas
Set type: drug perturbation
Association: gene-drug perturbation associations by differential expression of gene following drug perturbation
Measurement: gene expression by RNA-seq

Canagliflozin (hemihydrate) perturbation in AN3 CA cell line (Tahoe Therapeutics)

Increased expression (100):
- MEST (mesoderm specific transcript)
- PTMA (prothymosin alpha)
- HSP90AB1 (heat shock protein 90 alpha family class B member 1)
- ARL6IP1 (ARL6 interacting reticulophagy regulator 1)
- NPM1 (nucleophosmin 1)
- FTH1 (ferritin heavy chain 1)
- HMGB2 (high mobility group box 2)
- PDIA3 (protein disulfide isomerase family A member 3)
- CALR (calreticulin)
- FN1 (fibronectin 1)
- TOP2A (DNA topoisomerase II alpha)
- RPS2 (ribosomal protein S2)
- HYOU1 (hypoxia up-regulated 1)
- DDIT4 (DNA damage inducible transcript 4)
- ARHGAP21 (Rho GTPase activating protein 21)
- RPS7 (ribosomal protein S7)
- SFPQ (splicing factor proline and glutamine rich)
- FBN1 (fibrillin 1)
- CSDE1 (cold shock domain containing E1)
- SPIDR (scaffold protein involved in DNA repair)
- FUT8 (fucosyltransferase 8)
- PDIA6 (protein disulfide isomerase family A member 6)
- UBQLN1 (ubiquilin 1)
- SET (SET nuclear proto-oncogene)
- TPX2 (TPX2 microtubule nucleation factor)
- NFKBIZ (NFKB inhibitor zeta)
- NUP58 (nucleoporin 58)
- NAP1L1 (nucleosome assembly protein 1 like 1)
- RNASEH2A (ribonuclease H2 subunit A)
- EIF3A (eukaryotic translation initiation factor 3 subunit A)
- LMO4 (LIM domain only 4)
- RPS3 (ribosomal protein S3)
- COL1A2 (collagen type I alpha 2 chain)
- EIF3B (eukaryotic translation initiation factor 3 subunit B)
- PNISR (PNN interacting serine and arginine rich protein)
- SNX3 (sorting nexin 3)
- SERPINH1 (serpin family H member 1)
- LBR (lamin B receptor)
- KIF11 (kinesin family member 11)
- CHMP5 (charged multivesicular body protein 5)
- MATR3 (matrin 3)
- SOBP (sine oculis binding protein homolog)
- MLEC (malectin)
- CEP350 (centrosomal protein 350)
- PRKDC (protein kinase, DNA-activated, catalytic subunit)
- RPL17-C18orf32 (RPL17-C18orf32 readthrough)
- TXNRD1 (thioredoxin reductase 1)
- RYK (receptor like tyrosine kinase)
- TNFAIP3 (TNF alpha induced protein 3)
- NFE2L1 (NFE2 like bZIP transcription factor 1)
- MYO1B (myosin IB)
- PAIP1 (poly(A) binding protein interacting protein 1)
- YEATS2 (YEATS domain containing 2)
- RPS12 (ribosomal protein S12)
- SEC23A (SEC23 homolog A, COPII component)
- CCDC112 (coiled-coil domain containing 112)
- PSMD2 (proteasome 26S subunit ubiquitin receptor, non-ATPase 2)
- BOC (BOC cell adhesion associated, oncogene regulated)
- ITM2B (integral membrane protein 2B)
- MORF4L2 (mortality factor 4 like 2)
- GRB2 (growth factor receptor bound protein 2)
- TTC1 (tetratricopeptide repeat domain 1)
- OSBPL8 (oxysterol binding protein like 8)
- MAP3K1 (mitogen-activated protein kinase kinase kinase 1)
- CAMLG (calcium modulating ligand)
- CENPU (centromere protein U)
- KIF23 (kinesin family member 23)
- ZNF266 (zinc finger protein 266)
- LSM14A (LSM14A mRNA processing body assembly factor)
- ARFGEF1 (ARF guanine nucleotide exchange factor 1)
- XRN1 (5'-3' exoribonuclease 1)
- PLD3 (phospholipase D family member 3)
- SUMO2 (small ubiquitin like modifier 2)
- EYA1 (EYA transcriptional coactivator and phosphatase 1)
- NRG2 (neuregulin 2)
- CSNK1A1 (casein kinase 1 alpha 1)
- KDELR1 (KDEL endoplasmic reticulum protein retention receptor 1)
- NUP54 (nucleoporin 54)
- SCLT1 (sodium channel and clathrin linker 1)
- RPS18 (ribosomal protein S18)
- SREK1 (splicing regulatory glutamic acid and lysine rich protein 1)
- XRRA1 (X-ray radiation resistance associated 1)
- PSMD14 (proteasome 26S subunit, non-ATPase 14)
- MKRN1 (makorin ring finger protein 1)
- DNAJB6 (DnaJ heat shock protein family (Hsp40) member B6)
- ALCAM (activated leukocyte cell adhesion molecule)
- FANCI (FA complementation group I)
- PPP1R15A (protein phosphatase 1 regulatory subunit 15A)
- TRIP11 (thyroid hormone receptor interactor 11)
- SERPINE1 (serpin family E member 1)
- ATP6V0E1 (ATPase H+ transporting V0 subunit e1)
- NOTCH2 (notch receptor 2)
- PIK3R1 (phosphoinositide-3-kinase regulatory subunit 1)
- SYAP1 (synapse associated protein 1)
- HLTF (helicase like transcription factor)
- FBXO7 (F-box protein 7)
- MAP4K4 (mitogen-activated protein kinase kinase kinase kinase 4)
- DLX1 (distal-less homeobox 1)
- EPRS1 (glutamyl-prolyl-tRNA synthetase 1)
- TBC1D5 (TBC1 domain family member 5)

Decreased expression (100):
GAPDH CADM2 PDE4D GBE1 PRKG1 TSHZ2 GMDS TEAD1 JMJD1C IMMP2L FNIP1 AFF4 FNDC3B ACTG1 RPL34 RPL35A CANX AHNAK ARID1B SLC38A2 ZFHX3 LPP BBX TPK1 ZEB1
NFIB DEK ITGB1 PARD3 CTBP2 IER3 AP3B1 TCF12 MKLN1 TULP4 FBXO11 USP9X ANO6 RPS19 MYOF RPS24 B3GALT1 RICTOR NFIA IGF2R FOXO3 ATP5F1B RBPJ ERBIN RPLP2
CUL1 HMGA1 NIPBL RAPGEF6 MED13L RERE VTI1A SENP6 CDK6 TUBB ARHGAP12 SBF2 ZFAND3 TENT4A RAB7A GOLGA4 KDM4B SCD HIVEP2 ATP8A1 RPS23 APP TRIO PDE10A RHEB
SERTAD2 PKM GALNT11 ENO1 PTK2 ARID4B RPS8 BRD4 EIF1 SUPT3H NRF1 ANKHD1 STXBP5 RPL23 TRPM7 HNRNPH1 RPS6 ST13 ZMIZ1 KIRREL1 CLIP2 DLG1 PIK3C2A ZBTB20 UBC
